CPC015 MCF7 6H-neca-10.0
Homo sapiens, Enrichr library LINCS L1000 Chem Pert

Set type: genes differentially expressed after treatment with a drug or compound
Resource: https://clue.io/

Up-regulated or higher (10):
CYLD, EIF4B, URI1, DHRS12, DNTTIP2, CD7, SOX11, CTSB, COMMD8, APOA1

Down-regulated or lower (8):
- AKT3 (AKT serine/threonine kinase 3)
- RADX (RPA1 related single stranded DNA binding protein, X-linked)
- BTF3 (basic transcription factor 3)
- CEP85 (centrosomal protein 85)
- CEP57 (centrosomal protein 57)
- DDX27 (DEAD-box helicase 27)
- EPS15 (epidermal growth factor receptor pathway substrate 15)
- IFNGR1 (interferon gamma receptor 1)
